Organism: Homo sapiens
Source: Harmonizome dataset Carcinogenome Chemical Perturbation Carcinogenicity Signatures
Set type: small molecule perturbation
Association: gene-small molecule perturbation associations by differential expression of gene following small molecule perturbation
Measurement: gene expression by L1000 assay

Increased expression (27):
- CYCS (cytochrome c, somatic)
- UBQLN2 (ubiquilin 2)
- NUDT9 (nudix hydrolase 9)
- CHEK2 (checkpoint kinase 2)
- CHMP6 (charged multivesicular body protein 6)
- PPARG (peroxisome proliferator activated receptor gamma)
- CIAO3 (cytosolic iron-sulfur assembly component 3)
- LPAR2 (lysophosphatidic acid receptor 2)
- RRS1 (regulator of ribosome synthesis 1)
- MYBL2 (MYB proto-oncogene like 2)
- GATA2 (GATA binding protein 2)
- E2F2 (E2F transcription factor 2)
- NR1H2 (nuclear receptor subfamily 1 group H member 2)
- BAMBI (BMP and activin membrane bound inhibitor)
- IKZF1 (IKAROS family zinc finger 1)
- CCL2 (C-C motif chemokine ligand 2)
- LCN2 (lipocalin 2)
- MYLK (myosin light chain kinase)
- GPER1 (G protein-coupled estrogen receptor 1)
- ABCC5 (ATP binding cassette subfamily C member 5)
- JADE2 (jade family PHD finger 2)
- PMM2 (phosphomannomutase 2)
- DNA2 (DNA replication helicase/nuclease 2)
- GPATCH8 (G-patch domain containing 8)
- DSCC1 (DNA replication and sister chromatid cohesion 1)
- EGF (epidermal growth factor)
- HLA-DRA (major histocompatibility complex, class II, DR alpha)

Decreased expression (21):
HERPUD1, HSD17B11, TLR4, PCNA, SLC25A13, SMNDC1, CHMP4B, HEATR1, IARS2, KDM3A, ST6GALNAC2, CSK, CDC20, NGRN, ELAC2, RALA, ASAH1, CASP7, OXA1L, CCNB2, DNAJA3

Set: CRCGN009_HEPG2_24H:B13
2,4-dichlorophenoxyacetic acid 40.0 um perturbation at 24 h in HEPG2 (Carcinogenome)
